Organism: Homo sapiens
Source: Harmonizome dataset Tahoe Therapeutics Tahoe 100M Perturbation Atlas
Set type: drug perturbation
Association: gene-drug perturbation associations by differential expression of gene following drug perturbation
Measurement: gene expression by RNA-seq

Increased expression (100):
CITED2, MINDY2, TXNRD1, ERO1A, PFN1, BNIP3, PKM, ZNF292, HSPD1, PYGB, IMMP2L, PDGFC, ADAM10, DPYD, FAM13A, NAMPT, BMP2K, HMGA1, TXNIP, HSP90AB1, GOLGA4, RNF145, EEF2, TNFRSF11B, MATR3,
LOXL3, PHLDA1, NFAT5, SERPINB1, SOX6, SMC3, HDAC9, LDHA, DSTN, CDC73, ITGA6, P4HB, CAVIN2, CAMKMT, QKI, GLI2, PCGF5, KIF5B, CCDC68, SPATS2L, PLK2, MYCBP2, HNRNPA1, RPS2, NUP58,
TMSB4X, TBC1D5, RBPJ, TAC4, NQO1, TPR, PPP3CA, EZR, DARS1, NCKAP1, MLLT3, PPP1R9A, TJP1, CSDE1, TOB1, RPL3, ZBTB38, SYNE2, PABPC1, CCNL1, GLI3, XKR6, TMEM65, PTBP2, YEATS2,
RPL18, HELZ, ZFR, RCOR3, TOP2B, HSP90AA1, SPRY4, PTMS, UBXN4, TPI1, GPD2, EEF1G, TRERF1, SERBP1, SPRY2, RAB6A, CLU, TRIP12, CHURC1, EPRS1, LNPEP, ENTPD6, PAPOLA, LUC7L2, PPP2R2A

Decreased expression (100):
- PTMA (prothymosin alpha)
- GAPDH (glyceraldehyde-3-phosphate dehydrogenase)
- TPT1 (tumor protein, translationally-controlled 1)
- CPED1 (cadherin like and PC-esterase domain containing 1)
- AHNAK (AHNAK nucleoprotein)
- RPS13 (ribosomal protein S13)
- RPS27A (ribosomal protein S27a)
- RPL31 (ribosomal protein L31)
- HSPA5 (heat shock protein family A (Hsp70) member 5)
- FOXP1 (forkhead box P1)
- UBC (ubiquitin C)
- RPL35A (ribosomal protein L35a)
- RPL34 (ribosomal protein L34)
- RPL37A (ribosomal protein L37a)
- RPLP1 (ribosomal protein lateral stalk subunit P1)
- RPL9 (ribosomal protein L9)
- RPS25 (ribosomal protein S25)
- RPS3 (ribosomal protein S3)
- RPS23 (ribosomal protein S23)
- ACTG1 (actin gamma 1)
- FNDC3B (fibronectin type III domain containing 3B)
- RPL19 (ribosomal protein L19)
- RPL26 (ribosomal protein L26)
- ENO2 (enolase 2)
- RPS8 (ribosomal protein S8)
- INTS6 (integrator complex subunit 6)
- EIF1 (eukaryotic translation initiation factor 1)
- RPS24 (ribosomal protein S24)
- ZFAND3 (zinc finger AN1-type containing 3)
- PDE4B (phosphodiesterase 4B)
- VCL (vinculin)
- HNRNPH1 (heterogeneous nuclear ribonucleoprotein H1)
- MBNL1 (muscleblind like splicing regulator 1)
- CAMTA1 (calmodulin binding transcription activator 1)
- EXT1 (exostosin glycosyltransferase 1)
- RPLP2 (ribosomal protein lateral stalk subunit P2)
- RPL38 (ribosomal protein L38)
- NAV2 (neuron navigator 2)
- AEBP2 (AE binding protein 2)
- NUFIP2 (nuclear FMR1 interacting protein 2)
- RPS21 (ribosomal protein S21)
- AGAP1 (ArfGAP with GTPase domain, ankyrin repeat and PH domain 1)
- ANKRD17 (ankyrin repeat domain 17)
- MYL12B (myosin light chain 12B)
- NT5C2 (5'-nucleotidase, cytosolic II)
- ENOX1 (ecto-NOX disulfide-thiol exchanger 1)
- TEAD1 (TEA domain transcription factor 1)
- FUS (FUS DNA/RNA binding protein)
- ANKRD11 (ankyrin repeat domain 11)
- NFE2L2 (NFE2 like bZIP transcription factor 2)
- CALM2 (calmodulin 2)
- TUBB4B (tubulin beta 4B class IVb)
- HNRNPA2B1 (heterogeneous nuclear ribonucleoprotein A2/B1)
- S100A9 (S100 calcium binding protein A9)
- ZMYND8 (zinc finger MYND-type containing 8)
- RPL8 (ribosomal protein L8)
- FNIP1 (folliculin interacting protein 1)
- RPL30 (ribosomal protein L30)
- RPS29 (ribosomal protein S29)
- TAS2R14 (taste 2 receptor member 14)
- DIAPH3 (diaphanous related formin 3)
- RPL23 (ribosomal protein L23)
- WSB1 (WD repeat and SOCS box containing 1)
- CENPE (centromere protein E)
- AMOTL2 (angiomotin like 2)
- FER1L6 (fer-1 like family member 6)
- CENPF (centromere protein F)
- TBCA (tubulin folding cofactor A)
- S100A6 (S100 calcium binding protein A6)
- ADIPOR2 (adiponectin receptor 2)
- VIM (vimentin)
- CARS1 (cysteinyl-tRNA synthetase 1)
- MAPK8 (mitogen-activated protein kinase 8)
- EEF1D (eukaryotic translation elongation factor 1 delta)
- UGGT2 (UDP-glucose glycoprotein glucosyltransferase 2)
- RPS15 (ribosomal protein S15)
- CREBBP (CREB binding lysine acetyltransferase)
- MCL1 (MCL1 apoptosis regulator, BCL2 family member)
- ATXN2 (ataxin 2)
- HNRNPC (heterogeneous nuclear ribonucleoprotein C)
- RPL7A (ribosomal protein L7a)
- PPP4R2 (protein phosphatase 4 regulatory subunit 2)
- COG5 (component of oligomeric golgi complex 5)
- TOP2A (DNA topoisomerase II alpha)
- SAMD4A (sterile alpha motif domain containing 4A)
- HLA-B (major histocompatibility complex, class I, B)
- SLC9D1 (solute carrier family 9 member D1)
- SLC7A1 (solute carrier family 7 member 1)
- ERC1 (ELKS/RAB6-interacting/CAST family member 1)
- S100A10 (S100 calcium binding protein A10)
- RPL36A (ribosomal protein L36a)
- RBMS3 (RNA binding motif single stranded interacting protein 3)
- RPS16 (ribosomal protein S16)
- CLIC4 (CLIC family member 4)
- CUX1 (cut like homeobox 1)
- NOP56 (NOP56 ribonucleoprotein)
- EIF4A2 (eukaryotic translation initiation factor 4A2)
- NAP1L1 (nucleosome assembly protein 1 like 1)
- RFC3 (replication factor C subunit 3)
- RPL5 (ribosomal protein L5)

Gene set: Larotrectinib_SNU-1
Larotrectinib perturbation in SNU-1 cell line (Tahoe Therapeutics)
